# AD-19-GH34_0.1uM

Organism: Homo sapiens
Source: Harmonizome dataset NIBR DRUG-seq U2OS MoA Box Gene Expression Profiles
Set type: drug perturbation
Association: gene-drug perturbation associations by differential expression of gene following drug perturbation
Measurement: gene expression by RNA-seq

Dose=0.1uM, Gsk-lsd1, KDM1A/B targeting KDM1A (Novartis, 71522234)

Increased expression (9):
- CDC20 (cell division cycle 20)
- LGALS1 (galectin 1)
- MT2A (metallothionein 2A)
- LSM7 (LSM7 homolog, U6 small nuclear RNA and mRNA degradation associated)
- TRMT112 (tRNA methyltransferase activator subunit 11-2)
- S100A6 (S100 calcium binding protein A6)
- TSTD1 (thiosulfate sulfurtransferase like domain containing 1)
- CIAO2B (cytosolic iron-sulfur assembly component 2B)
- RPP21 (ribonuclease P subunit p21)

Link: https://pubchem.ncbi.nlm.nih.gov/compound/71522234
